BRD-K68065987_MK-2206_LNCAP_24_h_3.33_um
Homo sapiens, Harmonizome dataset LINCS L1000 CMAP Signatures of Differentially Expressed Genes for Small Molecules

Set type: small molecule perturbation
Association: gene-small molecule associations by differential expression of gene following small molecule perturbation
Measurement: gene expression by L1000 assay

Increased expression (53):
1060P11.3, ACP3, AGL, BCAM, BHLHE41, CD36, CD74, CFB, CP, DPP4, ERBB3, F5, GOLGA8A, HP, HSP90B1, IGFBP3, IRS1, IRS2, KLK2, KLK3, LAMP2, LGALS3BP, LGALS8, LOC100272216, MAOA,
MATN2, MSMB, NEFH, NPDC1, OBSL1, OSBPL10, PDLIM5, PLEKHB1, PTN, RAB29, SAT1, SCD, SCNN1A, SEL1L3, SERPINA3, SERPINF1, SFRP4, SLC2A10, SLC44A4, SORBS1, SRPX, TARBP1, TGM2, TM7SF2, TNFSF10,
TPP1, ZNF512B, ZNF91

Decreased expression (151):
AKR1B10 ANP32E APOBEC3B ARL6IP1 ASF1B ASPM ATAD2 AURKA AURKB BIRC5 BRCA1 BUB1 CCNA2 CCNB2 CCND2 CD24 CDC20 CDC25A CDC25B CDC42 CDC45 CDC6 CDCA3 CDCA4 CDCA8
CDK1 CDK2 CDKN3 CDT1 CENPA CENPE CENPF CENPM CENPU CEP55 CHEK2 CKS1B CKS2 DBF4 DCK DEPDC1 DHFR DKK1 DLGAP5 DTL EBP ECT2 EFEMP1 ESPL1 EZH2
FANCI FEN1 FOXM1 GINS1 GINS2 GTSE1 H2AX H2AZ1 HJURP HMGB1 HMGB2 HMMR IL7R KIF11 KIF18B KIF20A KIF23 KIF4A KPNA2 LIG1 LMNB1 LSM4 MAD2L1 MCM10 MCM3
MCM4 MCM5 MCM6 MCM7 MKI67 MMP12 MYBL1 MYBL2 MYOF NCAPG NCAPG2 NCAPH NDC80 NEIL3 NEK2 NEMP1 NFIB NQO1 NUSAP1 OIP5 PBK PCK2 PCLAF PCNA PIMREG
PLK1 PRC1 PRIM1 PSAT1 PSIP1 PTP4A1 PTTG1 RACGAP1 RANBP1 RBBP8 RFC2 RFC3 RFC4 RFC5 RNASEH2A RRM1 RRM2 SERPINA6 SHCBP1 SKP2 SMC2 SMC4 SNAP25 SPAG5 SPC25
SPINK1 STC2 STMN1 SUV39H1 TACC3 TIMELESS TK1 TMPO TOP2A TPX2 TRIP13 TSPAN13 TTK TUBB3 TUBB4B TYMS UBE2C UBE2S UBR7 UCHL1 VRK1 WEE1 YKT6 YWHAH ZWILCH
ZWINT
